Gene set: LJP009 HCC515 24H-D-4476-10
Species: Homo sapiens
Database: Enrichr library LINCS L1000 Chem Pert
Set type: genes differentially expressed after treatment with a drug or compound
Resource: https://clue.io/

Up-regulated or higher (53):
- AK4 (adenylate kinase 4)
- ALDOC (aldolase, fructose-bisphosphate C)
- ANK2 (ankyrin 2)
- ATF3 (activating transcription factor 3)
- BNIP3 (BCL2 interacting protein 3)
- BNIP3L (BCL2 interacting protein 3 like)
- CDC42EP3 (CDC42 effector protein 3)
- CELF2 (CUGBP Elav-like family member 2)
- CITED2 (Cbp/p300 interacting transactivator with ED-rich tail 2)
- CNR1 (cannabinoid receptor 1)
- CTTN (cortactin)
- DDIT4 (DNA damage inducible transcript 4)
- DPYSL2 (dihydropyrimidinase like 2)
- DUSP3 (dual specificity phosphatase 3)
- ENO2 (enolase 2)
- F13A1 (coagulation factor XIII A chain)
- FABP7 (fatty acid binding protein 7)
- FADS1 (fatty acid desaturase 1)
- FAM117A (family with sequence similarity 117 member A)
- FAS (Fas cell surface death receptor)
- FHL1 (four and a half LIM domains 1)
- GATM (glycine amidinotransferase)
- GLRX (glutaredoxin)
- GPC4 (glypican 4)
- GRIA2 (glutamate ionotropic receptor AMPA type subunit 2)
- HK2 (hexokinase 2)
- IGFBP3 (insulin like growth factor binding protein 3)
- IL1R2 (interleukin 1 receptor type 2)
- LAMP3 (lysosome associated membrane protein 3)
- LTF (lactotransferrin)
- MAFF (MAF bZIP transcription factor F)
- MGAM (maltase-glucoamylase)
- NDRG1 (N-myc downstream regulated 1)
- NIBAN1 (niban apoptosis regulator 1)
- PCSK1 (proprotein convertase subtilisin/kexin type 1)
- PFKP (phosphofructokinase, platelet)
- PGK1 (phosphoglycerate kinase 1)
- PLEKHB1 (pleckstrin homology domain containing B1)
- RCAN2 (regulator of calcineurin 2)
- SERPINE2 (serpin family E member 2)
- SLC26A3 (solute carrier family 26 member 3)
- SLC2A3 (solute carrier family 2 member 3)
- SPAG4 (sperm associated antigen 4)
- SPARCL1 (SPARC like 1)
- SPON1 (spondin 1)
- SPP1 (secreted phosphoprotein 1)
- STAR (steroidogenic acute regulatory protein)
- STC1 (stanniocalcin 1)
- TENT5A (terminal nucleotidyltransferase 5A)
- TLCD3A (TLC domain containing 3A)
- TXNL4B (thioredoxin like 4B)
- VLDLR (very low density lipoprotein receptor)
- ZG16 (zymogen granule protein 16)

Down-regulated or lower (34):
ADGRG6, PLBD1, CD163, GABRE, CXCL9, MMP7, CHIC2, TBL1XR1, UBE2E3, PRSS3, APOD, PLAAT3, KRT17, LYZ, BEX3, CXCL10, C1QB, CD24, KLK10, KLK6, ADIRF, DCN, LSM5, NRIP1, UCHL3,
TCN1, CNDP2, MYO1B, PDE10A, BACE2, TRIM29, CDKN2A, KRT14, COL5A1
